# CP-673451

Organism: Homo sapiens
Source: Enrichr library LINCS L1000 Chem Pert Consensus Sigs
Set type: genes differentially expressed after treatment with a drug or compound
Resource: https://maayanlab.cloud/sigcom-lincs/#/Download

Up-regulated or higher (247):
ABCA3, ABCB6, ABHD6, ABLIM1, ACAT1, ACKR1, ACKR3, ADH1B, AHCY, AKAP11, AKR1B10, AKR1C1, AKR1C2, AKR1C3, ALDH18A1, ALDH1A1, ALDH3A1, ALDH3B2, ALG8, AMBP, ANXA4, AP5M1, APCS, APEH, AREG,
ARNT2, ASAH1, ASS1, ATOX1, BASP1, BCAP31, BCL11B, BDH1, BEX4, BLVRA, BTG2, BTG3, C1S, C2, C2CD2, C3, CA12, CCL19, CCL20, CCL21, CD36, CD40, CD52, CD72, CEP68,
CFB, CFH, CLDN1, CLIC2, CLNS1A, CLU, CNDP2, CP, CPS1, CRIP1, CRP, CTSF, CXADR, CXCL10, CXCL13, CXCL2, CYB5A, CYBA, CYFIP2, DALRD3, DAXX, DHCR24, DHCR7, DNAJC12, DUSP4,
EAF2, ECHDC3, EEF1A2, EFNA1, EIF1AY, EIF5A, ELOVL6, ETFB, ETNK1, ETS2, EXOSC4, F12, FADS1, FAM216A, FANCI, FASN, FDFT1, FDPS, FEZ2, FGA, FGB, FGG, FGL1, FKBP5, FLT3,
FMO3, G6PD, GAA, GALNT14, GC, GCH1, GGCT, GHITM, GPC3, GPX3, GRIA2, GSTM3, HBB, HEATR1, HGD, HMGCS1, HOPX, HTATIP2, ICAM3, IDE, IDI1, IFI27, IGF1, IL15, IL32,
INA, INSIG1, IRAK1, ISG20, ITIH3, KRT13, KRT19, KRT7, KRT8, L1CAM, LBP, LGALS3BP, LGALS4, MAOA, MAP7, MCOLN1, MEIS1, MKKS, MOAP1, MPV17, MPZL2, MREG, MRPS16, MSLN, MSMO1,
MSRB2, MTUS1, MYC, NARS2, NIPSNAP1, NIT2, NLGN4X, NME4, NNMT, NOP16, NPY1R, NSDHL, NSG1, OBSL1, ODC1, OLFM1, OPN3, ORC1, ORM1, OXLD1, PAX5, PCDH17, PEG3, PFKM, PIGF,
PLTP, PMS1, PNKP, PON3, PPA1, PPA2, PPIF, PRKACB, PSMB9, PTGS2, QDPR, QPRT, RARRES2, RBP1, RGS2, RHOB, RUVBL1, S100A14, SAMM50, SCARB1, SCD, SCGB2A2, SDC1, SEL1L3, SELENOP,
SERPINA1, SERPINF1, SERPING1, SFTPD, SHLD2, SIK1, SLC1A1, SLC2A6, SLC39A8, SLPI, SMAD2, SNAP25, SORD, SPINK2, SQLE, STMN2, STN1, STX12, SULT1C2, SYBU, TAP1, TBC1D16, TCIM, TIMM9, TM4SF4,
TM7SF2, TMEM176B, TNFAIP2, TP53I3, TPD52L1, TRAPPC12, TRIM14, TSC22D1, TSPAN13, TSPAN8, TST, TXN, TXNL4A, TYMP, UCP2, UGT2B15, UGT2B28, UGT2B4, VTN, WASF1, WASHC3, WFDC2

Down-regulated or lower (247):
ABHD2, ACTG2, ACTN4, ADM, ADORA2B, ADRB2, AHNAK, AKIRIN1, ALDH1A3, AMIGO2, ANP32E, APOD, ARL6IP1, ATP11B, ATP8B1, ATP9A, AURKA, AUTS2, AZGP1, AZU1, BAG3, BIK, BPI, CA2, CAPN2,
CASC3, CAVIN3, CBX1, CCN1, CCN2, CD9, CDA, CDC20, CDC42EP3, CDKN2C, CEACAM1, CEACAM5, CEACAM6, CENPE, CENPF, CHAC1, CHIC2, CIT, CLC, CLIC1, CMTM6, CNN3, COG7, COL15A1, COL1A2,
COL2A1, COL5A1, COL5A2, COL6A3, CREB3L1, CREBBP, CRISP3, CTDSP2, CX3CR1, DDIT3, DHRS3, DHRS9, DIP2A, DKK1, DLC1, DLGAP5, DLK1, DNAJB2, DUOX2, ECM1, EFHD1, EFNB2, ELANE, ENC1, EPB41L2,
FAXDC2, FBN2, FBXW12, FN1, FOXC1, FOXD1, FOXF1, FSCN1, FSTL1, FXYD5, FZD2, GABRP, GLS, GMPR, GPRC5A, GPX4, HAS2, HBD, HERPUD1, HES1, HLA-DQA1, HMG20B, HMGB2, HOXB2, HOXB7,
IER2, IFIT1, IFRD1, IGFBP3, IGFBP5, ISG15, ITGA6, ITGBL1, JADE2, JAG1, KAT6B, KCNN2, KCNN4, KDM3A, KIF14, KIF20A, KIF3B, KRT15, LAMA4, LANCL2, LCN2, LGALS1, LGR5, LMNB1, LMO4,
LOX, LOXL2, LPAR6, LRRC17, LTBP1, MAN1C1, MEIS2, MEX3D, MICAL2, MMP1, MNDA, MS4A3, MTMR11, MXRA8, MYBL1, MYCL, MYLK, NARF, NEK2, NEK7, NES, NFATC3, NKX3-1, NOTCH2NLA, NPTX1,
NR1D2, NR2F1, NRIP3, NRP1, NUSAP1, NXF3, OAT, OAZ1, OLFM4, OLR1, OTULINL, P3H2, PADI2, PAMR1, PDGFA, PDGFD, PDGFRA, PDP1, PEG10, PHACTR2, PHLDA3, PLAT, PLAU, PLBD1, PLK1,
PLPP3, PMP22, POSTN, PPIE, PPP2R5E, PRG2, PROM1, PRR11, PRSS23, PRTN3, PSRC1, PTBP1, PTCH1, PTPN12, RAD21, RHOBTB3, RIOK3, RNF125, ROCK1, RRS1, SASH1, SATB2, SCD5, SEMA3C, SERPINE1,
SIRT3, SIX2, SKAP2, SLC14A1, SLC2A3, SLC38A2, SLC7A11, SMAD7, SMAGP, SMC4, SMURF2, SNAI2, SNX7, SOX10, SPOCK1, SPRY2, SRC, SRGN, SSX1, STEAP3, SYNJ2, TACC1, TCN1, TGFB1, TGFBI,
TGFBR3, THBS1, TIAM1, TIMP3, TMC5, TMSB15A, TNFRSF11B, TPM4, TPSAB1, TPSB2, TPX2, TRIT1, UBB, UBE2E3, VEGFA, VEZF1, VGLL4, VTCN1, WLS, WNT5B, YTHDF1, ZNF160
